# CRCGN010_HEPG2_24H:M07

Organism: Homo sapiens
Source: Harmonizome dataset Carcinogenome Chemical Perturbation Carcinogenicity Signatures
Set type: small molecule perturbation
Association: gene-small molecule perturbation associations by differential expression of gene following small molecule perturbation
Measurement: gene expression by L1000 assay

ditiocarb-sodium-trihydrate 39.8 um perturbation at 24 h in HEPG2 (Carcinogenome)

Increased expression (37):
NOTCH1, ADGRE5, NUDT9, ADO, KIFBP, AMDHD2, ATP11B, NR3C1, CYCS, BIRC2, E2F2, LYN, EPHA3, EPHB2, ABCC5, MYLK, SFTPB, CXCR4, CHN1, MAP7, AGL, CDPF1, CTSL, LPAR2, KIF5C,
KCNJ12, DYNLT3, SHB, TREM1, RRAGA, CSK, TXNRD1, DYRK3, CHMP6, NCF1, ATAD3A, DDX42

Decreased expression (31):
- IARS2 (isoleucyl-tRNA synthetase 2, mitochondrial)
- HSPB1 (heat shock protein family B (small) member 1)
- FGFR4 (fibroblast growth factor receptor 4)
- SLC7A5 (solute carrier family 7 member 5)
- HERPUD1 (homocysteine inducible ER protein with ubiquitin like domain 1)
- TRIB3 (tribbles pseudokinase 3)
- LDHD (lactate dehydrogenase D)
- CNDP2 (carnosine dipeptidase 2)
- ST6GALNAC2 (ST6 N-acetylgalactosaminide alpha-2,6-sialyltransferase 2)
- ZNF586 (zinc finger protein 586)
- ITGAE (integrin subunit alpha E)
- CD320 (CD320 molecule)
- TARBP1 (tRNA guanosine 2 -O-methyltransferase TARBP1)
- PLK1 (polo like kinase 1)
- TUBB6 (tubulin beta 6 class V)
- TLCD3A (TLC domain containing 3A)
- FAIM (Fas apoptotic inhibitory molecule)
- PPP2R3C (protein phosphatase 2 regulatory subunit B''gamma)
- XPO7 (exportin 7)
- KDM3A (lysine demethylase 3A)
- NRIP1 (nuclear receptor interacting protein 1)
- PPOX (protoporphyrinogen oxidase)
- PCK2 (phosphoenolpyruvate carboxykinase 2, mitochondrial)
- CDKN1B (cyclin dependent kinase inhibitor 1B)
- RGS2 (regulator of G protein signaling 2)
- PTPRK (protein tyrosine phosphatase receptor type K)
- ATP6V1D (ATPase H+ transporting V1 subunit D)
- NGRN (neugrin, neurite outgrowth associated)
- TLR4 (toll like receptor 4)
- GNAS (GNAS complex locus)
- ENTREP1 (endosomal transmembrane epsin interactor 1)
